Organism: Homo sapiens
Source: Enrichr library LINCS L1000 Chem Pert
Set type: genes differentially expressed after treatment with a drug or compound
Resource: https://clue.io/

Up-regulated or higher (41):
ADARB1 ID1 ATP9A ABCG1 SLC1A3 VSIG4 VEGFA C1QB C1QA SLC38A1 KANK1 BTG2 TBC1D16 STXBP1 TSPAN4 EGR1 MET NMU CD24 GPRC5B ADGRA3 RHOBTB3 LAPTM4B FUCA1 C3
SELENOP DSG2 CTSH LIF EGR3 RNASE1 GPX3 MALL GPM6A EPAS1 LPL KLK6 NNT NFATC3 F3 EPHB2

Down-regulated or lower (55):
- PBX3 (PBX homeobox 3)
- RETREG1 (reticulophagy regulator 1)
- TBX2 (T-box transcription factor 2)
- SPRR3 (small proline rich protein 3)
- ADI1 (acireductone dioxygenase 1)
- THBS1 (thrombospondin 1)
- ACAT2 (acetyl-CoA acetyltransferase 2)
- IFI16 (interferon gamma inducible protein 16)
- TCP1 (t-complex 1)
- IGFBP5 (insulin like growth factor binding protein 5)
- ALCAM (activated leukocyte cell adhesion molecule)
- ZW10 (zw10 kinetochore protein)
- HLA-DRA (major histocompatibility complex, class II, DR alpha)
- NID1 (nidogen 1)
- ANPEP (alanyl aminopeptidase, membrane)
- HLA-DQA1 (major histocompatibility complex, class II, DQ alpha 1)
- ROBO1 (roundabout guidance receptor 1)
- NDNF (neuron derived neurotrophic factor)
- AKR1C1 (aldo-keto reductase family 1 member C1)
- PEG3 (paternally expressed 3)
- NELL2 (neural EGFL like 2)
- CD52 (CD52 molecule)
- EHD3 (EH domain containing 3)
- MME (membrane metalloendopeptidase)
- CEP57 (centrosomal protein 57)
- KRT13 (keratin 13)
- FBP1 (fructose-bisphosphatase 1)
- SPON2 (spondin 2)
- SPP1 (secreted phosphoprotein 1)
- PEG10 (paternally expressed 10)
- CEP15 (centrosomal protein 15)
- SLC1A1 (solute carrier family 1 member 1)
- CYB5A (cytochrome b5 type A)
- LDLR (low density lipoprotein receptor)
- DKK3 (dickkopf Wnt signaling pathway inhibitor 3)
- BEX1 (brain expressed X-linked 1)
- GULP1 (GULP PTB domain containing engulfment adaptor 1)
- HPGD (15-hydroxyprostaglandin dehydrogenase)
- XPO7 (exportin 7)
- USP6NL (USP6 N-terminal like)
- FDPS (farnesyl diphosphate synthase)
- DHCR24 (24-dehydrocholesterol reductase)
- TSPAN8 (tetraspanin 8)
- WNT5A (Wnt family member 5A)
- MOXD1 (monooxygenase DBH like 1)
- DPYS (dihydropyrimidinase)
- CSRP2 (cysteine and glycine rich protein 2)
- TM4SF4 (transmembrane 4 L six family member 4)
- SDC1 (syndecan 1)
- UCHL1 (ubiquitin C-terminal hydrolase L1)
- KLF6 (KLF transcription factor 6)
- STAR (steroidogenic acute regulatory protein)
- RAPGEF5 (Rap guanine nucleotide exchange factor 5)
- MSMO1 (methylsterol monooxygenase 1)
- RNF128 (ring finger protein 128)

Set: LJP005 PC3 24H-geldanamycin-10
